Organism: Homo sapiens
Source: KEA3, L1000FWD kinase drug targets library
Content: genes that change under drugs that target the kinase (L1000)

Genes (440):
A2M, ABCA1, ABCA8, ABLIM1, ACBD3, ACSL5, ADAMTS1, ADH1B, AGPAT5, AHNAK2, AIF1, AKR1C1, AKR1C2, AKR1C3, AMIGO2, ANKRD27, AP2B1, APOD, ARID5B, ARPP19, ARSJ, ASCC3, ASNS, ASPN, ATF3,
BHLHE40, BHLHE41, BID, BIRC2, BLTP2, BRCA1, BST2, C5AR1, CALB1, CALD1, CAMK2N1, CASP10, CASP7, CAV1, CCN3, CCNL1, CCR7, CD59, CD69, CDC42, CDC42BPA, CDCA4, CDH11, CDH2, CDH6,
CDK2AP2, CDK6, CDKN1C, CEMIP2, CETN2, CITED2, CLCN3, CLDN1, CLDN3, CLEC11A, CLEC2B, CLU, CNOT1, CNOT4, CNOT7, CNTNAP2, COG2, COL15A1, COL2A1, COL6A2, COL9A3, COLEC12, COPS2, COX7B, COX7C,
CPA3, CPE, CPS1, CRELD2, CRIM1, CRIP1, CRIP2, CRISP3, CTNND1, CTSB, CTTN, CUX2, CXCL2, CXCL8, CYFIP2, DDIT3, DEFB1, DENND1B, DESI2, DIXDC1, DKK1, DNAJA3, DPP4, DPT, DSE,
DUSP2, DUSP3, DUSP6, EDEM1, EEF1A2, EGR1, EGR2, EIF1AX, EIF4A1, EIF5, ELF3, ELOC, ENAH, ENC1, ENPP2, EPS15, ERAP1, EVI2A, EVI2B, FABP4, FABP5, FAM110B, FAM168B, FAM193B, FBXO21,
FBXW2, FCGRT, FERMT1, FERMT2, FGFR2, FHL1, FILIP1L, FKBP1B, FLNB, FLNC, FLRT3, FNBP1L, FOLH1, FOLR1, FOS, FOSB, FOSL2, FOXC1, FOXN3, FRYL, FXYD2, FZD7, GADD45B, GALNT10, GATA3,
GBE1, GBP1, GCNT3, GEM, GGCX, GLB1, GMDS, GNAQ, GNAS, GNG12, GOLGA4, GPATCH8, GPC4, GPR183, GPRC5B, GPX3, GRB10, GRB7, GSN, H1-10, H1-2, H2AC6, H2BC5, HEATR1, HEPH,
HES1, HIVEP2, HLA-DPA1, HLA-DQA1, HMGB3P1, HMGCS1, HNRNPD, HNRNPL, HOPX, HOXA5, HOXB2, HPGD, HSP90B1, HSPA13, HSPA6, ID1, IDH3G, IFI27, IFI44L, IFITM1, IFRD2, IGFBP5, IGFBP6, IGHMBP2, IL1RAP,
IL6ST, IL7R, INSIG1, ISYNA1, ITGA6, ITIH3, ITM2A, IVNS1ABP, JAG2, KCNE4, KCNJ15, KIF1B, KLF2, KLHL7, KLK10, KLK11, KPNB1, KRT34, LASP1, LDB2, LEF1, LIMCH1, LIMS1, LINC00342, LMO3,
LOX, LPGAT1, LTB, MAFF, MAN2A1, MAP3K7, MARCO, MAST4, MAT2A, MAZ, MBNL2, MET, MIA, MICAL2, MLXIP, MME, MSRB2, MTSS1, MX1, MYH10, MYO1B, MYO6, NAA35, NACA, NAT1,
NEAT1, NEDD4, NEK7, NFIL3, NKX2-2, NMU, NOTCH2, NPIPA1, NR4A1, NR4A2, NR4A3, NRN1, NSDHL, ODC1, OLFML2A, OXTR, PALLD, PALMD, PBX1, PBX3, PDGFC, PDK4, PDLIM5, PDPK1, PDS5A,
PEA15, PEG3, PELI1, PER1, PF4, PGAP1, PHF20, PHKA1, PHTF2, PIK3CD, PITX1, PKD1P1, PLAT, PLBD1, PLXNA3, PNISR, PON2, PPAT, PPBP, PPIB, PPL, PPP1R15A, PPP3CA, PRKACB, PRKCA,
PRKCH, PRP4K, PSD3, PSEN1, PTGER4, PTP4A2, PTPN11, PTPRF, PTPRO, PXDN, RAB40B, RAB5C, RABAC1, RACK1, RAD9A, RASA1, RB1, RBP4, RCOR1, REEP5, RFTN1, RGS1, RGS2, RGS5, RNF128,
ROBO1, RPL10, RPL17, RPL31, RPS21, RPS4Y1, RRAGD, RRM1, RRS1, RUNX1, S100A10, SAR1A, SASH1, SCEL, SEL1L3, SELENBP1, SELL, SEMA3C, SERINC5, SERPINF1, SIAH2, SIK1, SLC12A7, SLC16A1, SLC16A3,
SLC25A13, SLC2A3, SLC38A1, SLC39A4, SLC39A8, SLC43A3, SLC4A4, SLC7A1, SLC7A11, SLC7A5, SLPI, SMAD3, SMARCC1, SMURF2, SNX10, SORL1, SPEN, SPOCK2, SPR, SPTAN1, SPTLC2, SRP72, SRSF11, SRSF7, SSR4,
STK17B, SULF1, SUPT16H, TACSTD2, TAF1D, TANK, TBC1D4, TBL1X, TERF1, TERF2, TGFB2, TGOLN2, TIMM22, TIPARP, TM2D3, TMCC1, TMEM106B, TMSB15A, TNFRSF10B, TNFSF4, TNKS, TNPO1, TNPO3, TOP2A, TPSAB1,
TPSB2, TRAF5, TRAK2, TRAM2, TRD, TRIM44, TSC22D3, TSPAN5, TTC3, TUBB2A, TUBB6, TULP4, TWIST1, UBE3C, UBR7, UQCRB, UQCRH, USP9X, VAMP1, VAMP2, VAT1, VAV3, VGLL4, VOPP1, WASHC4,
WDR1, WWC3, XIST, YKT6, YME1L1, YWHAB, ZBED1, ZBTB18, ZC3H12A, ZDHHC11, ZKSCAN1, ZMYM2, ZNF318, ZNF331, ZNF706

Set: IKBKB CPC001 HA1E 6H:BRD-K14618467-003-01-8:10
